Organism: Homo sapiens
Source: Enrichr library LINCS L1000 Chem Pert
Set type: genes differentially expressed after treatment with a drug or compound
Resource: https://clue.io/

Up-regulated or higher (153):
FADS1, SAMD4A, TUBA1A, SESN1, RIOK3, PRUNE2, SMPDL3A, DCT, RHOV, SDCBP, NPC2, RNF128, HMGCS1, HSD17B7, PROS1, ATP1B1, SLC46A3, LDLR, HMGCR, ENO2, MSMO1, PLCB4, PHLDA2, NCK1, PANK3,
BTG2, ATP2B4, KAZN, NSDHL, ATF3, RHOQ, CYP51A1, ABLIM1, NUPR1, GPNMB, LGALS8, ETS2, HMOX1, FTH1, ORAI3, ACAT2, MPDZ, AVPI1, DUSP1, GLS, C3, MTSS1, IL32, MAOA, SLC25A36,
DDC, RNF144A, SPTSSA, ALDH3A2, HSPA6, SPP1, DHCR7, MLANA, IER5, MVP, ICAM1, SPON2, SLC67A1, FDPS, KCNN2, SC5D, NEAT1, LSS, EFNA1, PHYH, DHRS7, SGK1, IDI1, FOXN3, CCN3,
PYCARD, COLEC12, HSPB8, SCD, TXNIP, CTSK, AHNAK2, LZTFL1, ANXA4, NPC1, SNX2, CCNA1, RAB29, MITF, SLC2A6, RHOB, SLC25A4, LPIN1, CFB, GAS6, GNPDA1, CCNG2, SOD2, CD55, VDAC1,
PMP22, NNMT, PPIC, C1R, EPAS1, PLS1, MAF, FADS2, TNFSF10, GDF15, HSPA1A, CTSB, EBP, PTP4A3, LGALS4, KLF11, NEU1, EPHX1, CLN5, NAMPT, TYRP1, DNAJB1, BHLHE40, TM7SF2, EEF1A2,
NFIL3, SCARB1, SQSTM1, GULP1, ALDOC, INSIG1, DEFB1, ASAH1, SQLE, FDFT1, RPS27L, ZC2HC1A, ERG28, FKSG49, IFI6, GREM1, FN1, HERC6, CEBPB, TYR, PMEL, FAM13A, GLRX, LGR5, IDH1,
DHCR24, DAB2, BEX4

Down-regulated or lower (66):
ILF3, LAPTM5, AZGP1, KRT17, COL5A1, LPAR1, CAMP, LRRC17, SRGN, LTF, PPIF, CCNA2, STK17A, LYPD1, SERPINA3, PLP2, KRT5, MGP, DDR1, PEG10, CD59, TUBG1, DKK1, CRISP3, ALAS2,
MYBL2, HBB, KRT18, GINS2, CDK6, ALDH1A3, COL1A1, IGFBP5, DST, MYCBP, HMGN1, COL6A3, COL2A1, TGFB1, HSP90AB1, LAMA3, PDHX, FGFR1, COL3A1, FSCN1, ARPC5L, CCND2, ARHGDIB, DONSON, COL4A6,
COL1A2, GLIPR1, HBD, NAT10, PTHLH, C2CD2, SRP72, TUBA4A, RAD54B, CAPRIN1, TIPARP, ID3, PTPRZ1, AHSP, KDELR2, SORL1

Gene list: LJP006 A375 24H-nintedanib-10
